CPD002 PC3 24H-chrysene-1,4-quinone-10.0
Homo sapiens, Enrichr library LINCS L1000 Chem Pert

Set type: genes differentially expressed after treatment with a drug or compound
Resource: https://clue.io/

Up-regulated or higher (150):
AP2S1, CCL25, TNK2, PYY, SYTL2, PLPBP, COPZ2, B3GNT1, EDEM3, AKAP8L, MPIG6B, REEP4, SLC38A7, PHKB, MAP3K7, CAV2, APEH, TAF4, SLC30A10, BSPRY, ITGA4, PTK2B, PAGR1, PHGDH, HSP90B1,
MIS18A, JPT2, NR4A1, ADRA2B, TRAPPC3, CAPZA2, MELK, NPAS2, ARHGAP19, CFH, IDUA, PODXL, PNOC, ARHGAP22, AQP1, UBE2C, HSPG2, LAP3, ADH5, APOE, CCND1, PKP3, RABL6, OGG1, IQCH,
TAF1A, NPHP4, L1CAM, WASHC3, AASS, BEX4, EN1, NOX4, NPPB, PLXDC1, RFX1, CEP57, CYTH1, REG1CP, SMNDC1, IRS4, HCG4B, ZC3H7B, TAF6, IL17RC, SPPL2B, PLCE1, CAPRIN1, PTGES, PAX4,
AVEN, KERA, ATXN2L, KLHL21, AGO2, CCKBR, PTMA, RNGTT, GPR107, SOX11, AKR1B1, DNAI2, PRCP, HNRNPDL, AKAP9, HNRNPAB, LAMA1, ZNF586, MAPRE3, NPEPL1, BCKDK, FAM234B, BAP1, LAMB4, CHD5,
VWA7, PLXNB2, COL11A2, HNF4G, ITGA2, LIMCH1, SPACA9, RAD50, PRDM2, PODNL1, HUNK, RFPL2, CCDC59, ADIPOR1, LOX, PLSCR2, OXA1L, ANKRA2, SQLE, ITM2B, H4C4, CEP170, BTD, TCP10L3, NPTN,
C11orf71, GABRB3, ARHGAP33, RPA1, RIMS2, KIF5C, C5, IL27RA, COX7C, UBQLN2, CPD, NR4A2, DDX28, PLXNA1, BCL10, SMC1A, FOSL2, NREP, RHOV, SLC29A1, PRAMEF12, PRAMEF11, P4HTM, MTERF4, DICER1

Down-regulated or lower (100):
RASGRF1, BMP7, MBNL1, AURKA, GPR161, ABCE1, CTAG2, B3GALT1, FOXG1, CPNE1, CACNA1I, CAMLG, DNPH1, DLX5, EPHB2, CRYZ, ELAVL1, C2, BCKDHB, ALDOA, FBXO11, ADAMTS9, ARPP19, DEGS1, CDKL5,
ZSCAN12, GAP43, CD68, CLEC1B, CYB5R4, FCER2, FXR1, HESX1, GABRP, DLK2, LSR, ELF4, ADGRB3, B4GALT7, CDH2, BBS10, DOT1L, CLINT1, RPN1, CRYAB, ASGR2, BCAT1, AKR1C1, ATP2A3, SNHG20,
NUP133, GPR88, ARHGAP25, CASKIN2, CNOT7, EFCAB14, CEP97, AFM, EFNA4, EYA2, CASP10, COPB2, AHCYL2, CCDC28A, DUSP4, POLR2K, CDC27, CACNB1, ASAP3, DAXX, API5, DHX29, ASB1, DSP, GPRASP3,
CD1B, DDR1, ZSCAN16, FXYD6, PAICS, CES3, DUSP3, WDR26, GFI1B, ASMT, FERMT2, STAT5B, LINC01565, TLR4, PRKAR1B, GABRA4, GH1, ADAR, GPATCH8, CALM1, TSR3, TMEM230, GP2, OXCT1, BNC2
